Osimertinib (mesylate)_HEC-1-A
Homo sapiens, Harmonizome dataset Tahoe Therapeutics Tahoe 100M Perturbation Atlas

Osimertinib (mesylate) perturbation in HEC-1-A cell line (Tahoe Therapeutics)

Set type: drug perturbation
Association: gene-drug perturbation associations by differential expression of gene following drug perturbation
Measurement: gene expression by RNA-seq

Increased expression (100):
MYH9, FTH1, TMSB4X, LAMB3, PPP1R15A, EEF2, IGFBP3, B2M, HSPA5, NPM1, KDM3A, APP, MATR3, BHLHE40, LUC7L3, DDIT4, SRRM2, PTMA, RACK1, H1-0, FLNA, HNRNPDL, ERRFI1, HNRNPU, SET,
ELF3, GOLGA4, RPS2, HSP90AB1, SFTPA2, TBL1XR1, DNAJC5, PPP2R2A, EIF3A, HNRNPA1, RNF145, NAMPT, SUPT5H, EEF1A1, HSPA8, RPS3, FXR1, TOP2B, EIF1, RPS7, HNRNPC, RSL1D1, TPR, TNIP1, KIF5B,
CALR, ANKRD36, CANX, MKI67, AFDN, DDX3X, ITPR3, HNRNPH1, RPL3, PLEC, YWHAE, WDR43, RPL13A, RPL37A, NAP1L1, YWHAG, TAF1D, PNN, RPS3A, ATF4, NCKAP1, RPS27A, PCBP2, SPTBN1, HSP90B1,
TNFAIP2, RANBP2, FNBP1L, SRRM1, CCDC93, CCNL1, KRT7, SPTAN1, CASC3, AP2B1, ICAM1, RSRC2, LRRFIP2, DYRK1A, ANP32B, EIF4B, EIF3E, MYL6, BRD2, TEX10, PUM1, EPB41L2, NFKBIA, EIF4H, RPL26

Decreased expression (100):
- GAPDH (glyceraldehyde-3-phosphate dehydrogenase)
- DCBLD2 (discoidin, CUB and LCCL domain containing 2)
- ACTG1 (actin gamma 1)
- PCLO (piccolo presynaptic cytomatrix protein)
- ASPH (aspartate beta-hydroxylase)
- PABPC1 (poly(A) binding protein cytoplasmic 1)
- LPP (LIM domain containing preferred translocation partner in lipoma)
- FHIT (fragile histidine triad diadenosine triphosphatase)
- POTEF (POTE ankyrin domain family member F)
- ZBTB20 (zinc finger and BTB domain containing 20)
- ALCAM (activated leukocyte cell adhesion molecule)
- BPTF (bromodomain PHD finger transcription factor)
- FNDC3B (fibronectin type III domain containing 3B)
- IMMP2L (inner mitochondrial membrane peptidase subunit 2)
- MACROD2 (mono-ADP ribosylhydrolase 2)
- RHEX (regulator of hemoglobinization and erythroid cell expansion)
- SIPA1L3 (signal induced proliferation associated 1 like 3)
- GBE1 (1,4-alpha-glucan branching enzyme 1)
- TBC1D5 (TBC1 domain family member 5)
- HMGA1 (high mobility group AT-hook 1)
- NDRG1 (N-myc downstream regulated 1)
- HSP90AA1 (heat shock protein 90 alpha family class A member 1)
- UBE2E2 (ubiquitin conjugating enzyme E2 E2)
- DIAPH3 (diaphanous related formin 3)
- TUBA1B (tubulin alpha 1b)
- RAD51B (RAD51 paralog B)
- LRBA (LPS responsive beige-like anchor protein)
- AGAP1 (ArfGAP with GTPase domain, ankyrin repeat and PH domain 1)
- PRELID2 (PRELI domain containing 2)
- NF1 (neurofibromin 1)
- ITGB8 (integrin subunit beta 8)
- RPLP0 (ribosomal protein lateral stalk subunit P0)
- S100A10 (S100 calcium binding protein A10)
- RFC3 (replication factor C subunit 3)
- MBD5 (methyl-CpG binding domain protein 5)
- TPT1 (tumor protein, translationally-controlled 1)
- CD44 (CD44 molecule (IN blood group))
- FGD4 (FYVE, RhoGEF and PH domain containing 4)
- WWOX (WW domain containing oxidoreductase)
- PMEPA1 (prostate transmembrane protein, androgen induced 1)
- GPRC5A (G protein-coupled receptor class C group 5 member A)
- PTBP3 (polypyrimidine tract binding protein 3)
- DLG1 (discs large MAGUK scaffold protein 1)
- TXNRD1 (thioredoxin reductase 1)
- SVIL (supervillin)
- SMYD3 (SET and MYND domain containing 3)
- NFAT5 (nuclear factor of activated T cells 5)
- FTL (ferritin light chain)
- TAOK1 (TAO kinase 1)
- RPL32 (ribosomal protein L32)
- VCL (vinculin)
- CDCP1 (CUB domain containing protein 1)
- BICD1 (BICD cargo adaptor 1)
- BRIP1 (BRCA1 interacting DNA helicase 1)
- WWC1 (WW and C2 domain containing 1)
- EXOC4 (exocyst complex component 4)
- SBF2 (SET binding factor 2)
- TANC2 (tetratricopeptide repeat, ankyrin repeat and coiled-coil containing 2)
- UPP1 (uridine phosphorylase 1)
- SUMF1 (sulfatase modifying factor 1)
- BBX (BBX high mobility group box domain containing)
- SMC4 (structural maintenance of chromosomes 4)
- TPM4 (tropomyosin 4)
- SMARCC1 (SWI/SNF related BAF chromatin remodeling complex subunit C1)
- TEAD1 (TEA domain transcription factor 1)
- JMJD1C (jumonji domain containing 1C)
- SRGAP1 (SLIT-ROBO Rho GTPase activating protein 1)
- CREB5 (cAMP responsive element binding protein 5)
- CCND1 (cyclin D1)
- DSG2 (desmoglein 2)
- CD2AP (CD2 associated protein)
- RPS11 (ribosomal protein S11)
- LRRFIP1 (LRR binding FLII interacting protein 1)
- RPS6 (ribosomal protein S6)
- TUBB (tubulin beta class I)
- N4BP2L2 (NEDD4 binding protein 2 like 2)
- CAPZA1 (capping actin protein of muscle Z-line subunit alpha 1)
- DEK (DEK proto-oncogene)
- PTK2 (protein tyrosine kinase 2)
- VDAC1 (voltage dependent anion channel 1)
- RBMS3 (RNA binding motif single stranded interacting protein 3)
- DARS1 (aspartyl-tRNA synthetase 1)
- RAB7A (RAB7A, member RAS oncogene family)
- TAS2R14 (taste 2 receptor member 14)
- TMCC1 (transmembrane and coiled-coil domain family 1)
- RSF1 (remodeling and spacing factor 1)
- ADAM10 (ADAM metallopeptidase domain 10)
- SCD (stearoyl-CoA desaturase)
- SETD5 (SET domain containing 5)
- ACTN4 (actinin alpha 4)
- MAP3K2 (mitogen-activated protein kinase kinase kinase 2)
- SEPTIN9 (septin 9)
- PCED1B (PC-esterase domain containing 1B)
- CDK13 (cyclin dependent kinase 13)
- OSBPL10 (oxysterol binding protein like 10)
- FER (FER tyrosine kinase)
- ATAD2 (ATPase family AAA domain containing 2)
- RPS10 (ribosomal protein S10)
- PPDPF (pancreatic progenitor cell differentiation and proliferation factor)
- BICC1 (BicC family RNA binding protein 1)
